Organism: Rattus norvegicus
Source: Enrichr library TG GATES 2020
Set type: genes differentially expressed in rat or human cells and tissues after a compound
Resource: https://toxico.nibiohn.go.jp/english/

Genes (67):
- Ackr3 (atypical chemokine receptor 3)
- Ackr4 (atypical chemokine receptor 4)
- Acot4 (acyl-CoA thioesterase 4)
- Adh4 (alcohol dehydrogenase 4 (class II), pi polypeptide)
- Ak4 (adenylate kinase 4)
- Anxa3 (annexin A3)
- Arrdc3 (arrestin domain containing 3)
- Bbs2 (Bardet-Biedl syndrome 2)
- Ca3 (carbonic anhydrase 3)
- Cavin2 (caveolae associated protein 2)
- Cavin3 (caveolae associated protein 3)
- Ccnl2 (cyclin L2)
- Cobl (cordon-bleu WH2 repeat protein)
- Cxcl13 (C-X-C motif chemokine ligand 13)
- Dab1 (DAB adaptor protein 1)
- Dcp2 (decapping mRNA 2)
- Dhx58 (DEXH-box helicase 58)
- Dnaja3 (DnaJ heat shock protein family (Hsp40) member A3)
- Edil3 (EGF like and discoidin domains 3)
- Egr1 (early growth response 1)
- Epsti1 (epithelial stromal interaction 1)
- Esrrg (estrogen-related receptor gamma)
- Fabp2 (fatty acid binding protein 2)
- Fntb (farnesyltransferase, CAAX box, subunit beta)
- Fzd1 (frizzled class receptor 1)
- Fzd4 (frizzled class receptor 4)
- Golm1 (golgi membrane protein 1)
- Hnrnpu (heterogeneous nuclear ribonucleoprotein U)
- Hykk (hydroxylysine kinase)
- Igg-2a (gamma-2a immunoglobulin heavy chain)
- Jam2 (junctional adhesion molecule 2)
- Klf9 (KLF transcription factor 9)
- Krt79 (keratin 79)
- LOC100911030
- LOC102549203 (uncharacterized LOC102549203)
- Lratd2 (LRAT domain containing 2)
- Mx1 (MX dynamin like GTPase 1)
- Nfil3 (nuclear factor, interleukin 3 regulated)
- Nr1i3 (nuclear receptor subfamily 1, group I, member 3)
- Oas1a (2'-5' oligoadenylate synthetase 1A)
- Onecut1 (one cut homeobox 1)
- P2rx7 (purinergic receptor P2X 7)
- Pdcd4 (programmed cell death 4)
- Plxnb1 (plexin B1)
- Ppp1r3b (protein phosphatase 1, regulatory subunit 3B)
- Prps2 (phosphoribosyl pyrophosphate synthetase 2)
- Rab40b (Rab40b, member RAS oncogene family)
- Rapgef4 (Rap guanine nucleotide exchange factor 4)
- Retreg1 (reticulophagy regulator 1)
- Rufy3 (RUN and FYVE domain containing 3)
- Slc1a2 (solute carrier family 1 member 2)
- Slc25a24 (solute carrier family 25 member 24)
- Slpi (secretory leukocyte peptidase inhibitor)
- Slu7 (spliceosome associated SLU7)
- Socs2 (suppressor of cytokine signaling 2)
- Spp1 (secreted phosphoprotein 1)
- Sqor (sulfide quinone oxidoreductase)
- Sult2a2 (sulfotransferase family 2A, dehydroepiandrosterone (DHEA)-preferring, member 2)
- Tent5c (terminal nucleotidyltransferase 5C)
- Tfrc (transferrin receptor)
- Thoc5 (THO complex subunit 5)
- Trim24 (tripartite motif-containing 24)
- Tsku (tsukushi, small leucine rich proteoglycan)
- Twnk (twinkle mtDNA helicase)
- Usp18 (ubiquitin specific peptidase 18)
- Wfdc2 (WAP four-disulfide core domain 2)
- Ythdf2 (YTH N6-methyladenosine RNA binding protein F2)

Gene list: 6hr chlorpheniramine
